# CPC007 MCF7 6H-BRD-A58924247-10.0

Organism: Homo sapiens
Source: Enrichr library LINCS L1000 Chem Pert
Set type: genes differentially expressed after treatment with a drug or compound
Resource: https://clue.io/

Up-regulated or higher (50):
ABCA1, ADH5, ALDOB, AP1M2, APBB2, ASRGL1, B9D2, BAG4, BET1, BNC2, CASP6, CBLL1, CCL25, CDHR1, CENPC, CEP76, CLDN7, CLN3, CPD, CRYGA, CRYGB, CRYGC, DICER1, DTL, ECD,
EP300, ERGIC3, ERLIN1, FN1, GRID2, HSP90B1, HSPH1, IGHM, KCND3, KIRREL1, LOC100170939, LOXL1, LYRM1, MELK, METTL4, NOC2L, NUBP2, PKP3, PLCE1, PTK2B, RPAP1, SH3BP5, SYNGR3, USP14, ZNF586

Down-regulated or lower (23):
- ABHD2 (abhydrolase domain containing 2, acylglycerol lipase)
- ACO2 (aconitase 2)
- AGXT (alanine--glyoxylate aminotransferase)
- ANO10 (anoctamin 10)
- BEND5 (BEN domain containing 5)
- CACNB1 (calcium voltage-gated channel auxiliary subunit beta 1)
- CBFA2T2 (CBFA2/RUNX1 partner transcriptional co-repressor 2)
- CCHCR1 (coiled-coil alpha-helical rod protein 1)
- CHERP (calcium homeostasis endoplasmic reticulum protein)
- COL6A1 (collagen type VI alpha 1 chain)
- CSGALNACT2 (chondroitin sulfate N-acetylgalactosaminyltransferase 2)
- DSN1 (DSN1 component of MIS12 kinetochore complex)
- IL1R1 (interleukin 1 receptor type 1)
- NOTCH1 (notch receptor 1)
- NRIP3 (nuclear receptor interacting protein 3)
- NRSN2 (neurensin 2)
- PMS2P3 (PMS1 homolog 2, mismatch repair system component pseudogene 3)
- REEP4 (receptor accessory protein 4)
- RGS5 (regulator of G protein signaling 5)
- RPA1 (replication protein A1)
- SYNRG (synergin gamma)
- TAOK2 (TAO kinase 2)
- WASHC3 (WASH complex subunit 3)
